Gene set: Refametinib
Species: Homo sapiens
Database: Enrichr library LINCS L1000 Chem Pert Consensus Sigs
Set type: genes differentially expressed after treatment with a drug or compound
Resource: https://maayanlab.cloud/sigcom-lincs/#/Download

Up-regulated or higher (246):
AAMDC, ABLIM1, ACKR3, ACO2, ADAMTS1, ADCY9, ADIRF, AHNAK, AKR1C1, AKR1C2, AKR1C3, AKR7A2, ALDH1A1, ALDH3A2, ANXA4, AOPEP, AP1M2, ARF3, ARID5B, ARL6IP5, ASAH1, ASS1, ATP2B4, ATP9A, BABAM2,
BST2, BTG2, BTN3A3, C1R, C1RL, C3, CAPN1, CASP1, CAT, CCDC92, CDC42, CDKN1C, CELSR1, CES1, CFB, CFD, CLIC3, CNN1, COBLL1, CRABP2, CRYAB, CSRP2, CTSA, CTSH, CXADR,
CXCL10, CYB5A, CYP4B1, DACH1, DAZAP2, DBI, DCN, DDX60, DECR1, DEPP1, DEPTOR, DNAJC4, DNM1L, ECH1, EFNA1, EGFL6, ENAH, EPB41L4B, EPHX1, EPPK1, EPS8L2, ERBB2, ERBB3, ERGIC3, FBLN1,
FOLR1, FOXN3, FOXO4, FTH1, FZD2, GBP1, GCHFR, GJA1, GLUL, GPC1, GREM1, GRN, GSDMB, GSN, GSTK1, GSTM3, HCFC1R1, HERC6, HIGD2A, HLA-B, HLA-F, HMGCS1, HMGN3, HSPB1, HSPB8,
IDH1, IDO1, IFI27, IFI44L, IFI6, IFIH1, IFIT1, IFIT3, IFITM1, IFITM2, IFITM3, IGFBP3, IGFBP6, IL32, IRF9, ISG15, JUP, KRT17, KRT19, KRT8, L1CAM, LAP3, LGALS3BP, LGR5, LIMCH1,
LMOD1, LOX, MAF, MAOA, MAP7, MATN2, MBOAT7, MDH1, MEIS1, MID1, MINDY1, MME, MMP10, MMP7, MN1, MSRB2, MUC1, MVP, MX1, MYL9, NDRG1, NFKBIA, NHERF1, NIPSNAP1, NPC2,
NREP, NUPR1, NXN, OLFML2A, ORAI3, OSR2, OXA1L, P4HTM, PALLD, PBXIP1, PDGFD, PDLIM1, PGGHG, PHF20, PIK3C2B, PLAAT4, PLEKHB1, PLK2, PLPP1, PLXNB2, PLXND1, POR, PPFIBP2, PPIC, PPL,
PPP1R3C, PRSS8, PSAP, PSCA, PSMB9, PSME1, PYCARD, QPRT, RARRES1, RARRES2, REEP1, REG1A, REG3A, RNASE1, RNH1, ROGDI, RTL8C, S100A8, SAMHD1, SCD, SCGB1A1, SCPEP1, SELENBP1, SERPINF1, SH3BGRL,
SLC35E2B, SLC38A10, SLC4A4, SLPI, SOX4, SPATA20, SPINT1, SPINT2, SST, ST6GALNAC2, STAP2, STAT1, SULT1A1, SYNPO, TAGLN, TAP1, TAX1BP3, TDRD7, TLE1, TM7SF2, TMT1A, TNFSF10, TNNC1, TNS3, TOX,
TP53I3, TPD52L1, TPGS2, TPM1, TPP1, TRIM16, TRIM22, TRIM29, TSC22D3, TSPAN31, TTC39A, TUBA1A, UCP2, VAMP8, VLDLR, VTCN1, VWA5A, WFDC2, YPEL1, YPEL5, ZNF652

Down-regulated or lower (248):
FXYD5, MAD2L1, SETD6, SERPIND1, NAV3, SRPX, NEIL3, CD44, CCNF, ANP32E, PRKDC, NETO2, ENPP1, MSANTD2, ANO1, CXCL2, GINS2, PRIM1, DUSP6, SCGB2A2, PNP, NANOG, DKK1, NES, RUBCNL,
INPP5F, FAM3C, PCNA, SMOX, IGF2BP3, EGR3, RFC3, RGS2, ARC, NOP16, NUP93, ACSL4, RBBP8, PEG3, EIF1AX, ETV1, CPOX, SLC25A32, STEAP1, PTX3, ST3GAL5, PSMD11, YKT6, SERPINE2, DPY19L1,
EMP1, SATB2, TSPAN5, MT1H, DNMBP, EZH2, ORC6, TESC, PTPN12, MFHAS1, S100P, POLR3G, HMGA2, EIF4EBP1, DOCK4, FGFR1, MCM7, PTPRN2, DUSP5, ETV4, GEM, MYBL1, POLE2, TIAM1, SRM,
AREG, CXCL3, COL6A2, MYC, ITGB5, DUSP4, TMPO, CHST11, NEK4, NPTX2, TRIB3, TCL1A, CXCL8, CCNA2, EREG, AZGP1, AGPAT5, SRGN, ASNS, PUS7, DLK1, MIS18A, C7, HOMER1, GAL,
HBEGF, UBE2S, MCM10, ELK3, MCM4, WT1, DDX39A, COL6A1, STK17A, HMGA1, NPM3, KIF18B, CHUK, IGFBP1, CHI3L1, BUB3, CLDN10, TAF1A, CD200, NUDT11, DDX21, FAM216A, DBF4, UPP1, ODC1,
TDO2, PDE4B, MT1G, ELANE, SCG5, PAEP, KCNN4, GCLM, ENG, CEP170, LBR, DUSP2, FABP5, CASP3, STEAP1B, NTRK2, INPP4B, DTL, TM4SF1, TRAF3, HJURP, CD320, IER3, TLR4, TRMT13,
MT1HL1, FOSL1, PLAUR, FKBP11, TNFAIP6, UAP1, TPRKB, SRPX2, CHORDC1, TEX10, SLC43A3, ADGRG2, EXO1, SH2B3, PSAT1, SLC35F2, ALDH1A3, SLC35G2, CHST2, DIRAS3, CDC45, JMJD6, STX1A, TMEM176B, MT2A,
NAMPT, CDH2, LIF, PLK1, CSGALNACT2, HELLS, TSEN2, C5AR1, DDX10, SLC20A1, VRK1, SCRG1, CDKN2AIP, BOP1, HAL, PRSS3, NT5E, TIPIN, EBNA1BP2, TMEM70, DPYD, CA2, EGR2, CHEK1, TNC,
PHLDA2, HOPX, TMEM158, CPVL, EIF5, SPRY2, SACS, MMP9, BIRC5, SHCBP1, MUC5B, KIF14, YRDC, AKAP12, RELB, RPIA, SPP1, HEATR1, ADORA2B, MT1E, RUVBL1, ETV5, PMAIP1, PRMT3, CKS2,
MTHFD2, HMGB2, NOLC1, SPRY4, CDC20, CENPU, AGO2, BCL2A1, SAP30, PHLDA1, IL33R, RRS1, BGN, CDC25A, RGS17, RRM2, IL13RA2, FBXO5, ING3, HSPA13, GSTO1, GYPC, CXCL1
